Gene list: BRD-K93123848_RAF 265_HEPG2_24_h_0.04_um
Species: Homo sapiens
Database: Harmonizome dataset LINCS L1000 CMAP Signatures of Differentially Expressed Genes for Small Molecules
Set type: small molecule perturbation
Association: gene-small molecule associations by differential expression of gene following small molecule perturbation
Measurement: gene expression by L1000 assay

Increased expression (28):
DDIT4, CBS, PDGFA, POSTN, KCNMA1, PCK2, SOX4, GPX2, PHGDH, ZMYM2, CXCL10, TPD52L1, EIF4EBP1, SLC7A11, CA2, 1060P11.3, CXCL14, AKR1C3, CST3, ABCC3, SYT1, ASNS, HPGD, F2RL1, S100A9,
AQP1, MTHFD2, VCAN

Decreased expression (24):
- CLU (clusterin)
- DHCR24 (24-dehydrocholesterol reductase)
- ENO3 (enolase 3)
- FADS1 (fatty acid desaturase 1)
- FLRT2 (fibronectin leucine rich transmembrane protein 2)
- FOSB (FosB proto-oncogene, AP-1 transcription factor subunit)
- GPM6B (glycoprotein M6B)
- GTPBP8 (GTP binding protein 8)
- HMGCS1 (3-hydroxy-3-methylglutaryl-CoA synthase 1)
- IGFBP7 (insulin like growth factor binding protein 7)
- LGALS3BP (galectin 3 binding protein)
- LTB (lymphotoxin beta)
- MCAM (melanoma cell adhesion molecule)
- MGP (matrix Gla protein)
- PACSIN3 (protein kinase C and casein kinase substrate in neurons 3)
- PKIA (cAMP-dependent protein kinase inhibitor alpha)
- PRKACB (protein kinase cAMP-activated catalytic subunit beta)
- PSPH (phosphoserine phosphatase)
- PTGER4 (prostaglandin E receptor 4)
- SERPINB2 (serpin family B member 2)
- SRGN (serglycin)
- STC1 (stanniocalcin 1)
- TPPP3 (tubulin polymerization promoting protein family member 3)
- TSPAN1 (tetraspanin 1)
